CRCGN015_MCF10A_48H:F01
Homo sapiens, Harmonizome dataset Carcinogenome Chemical Perturbation Carcinogenicity Signatures

diethylstilbestrol 100.46 um perturbation at 48 h in MCF10A (Carcinogenome)

Set type: small molecule perturbation
Association: gene-small molecule perturbation associations by differential expression of gene following small molecule perturbation
Measurement: gene expression by L1000 assay

Increased expression (1000):
CCND3, KEAP1, GRN, HSPA1A, PRKCD, MUC1, RAP1GAP, TMEM94, DDR1, VPS37C, LRP10, WDTC1, VAV3, FARP2, INTS3, ZNRF2, SHPK, ELF3, CDKN1B, GAK, SCAP, NCKIPSD, RPN1, SHFL, POM121C,
ADAR, DDB1, CUL7, WDR6, HMGCL, DNMT3A, BANP, VPS52, CALCOCO1, SKIC2, GUSB, KCNV1, CALCB, TSPOAP1, SUOX, SYT17, RAB15, REPS1, SLC38A10, C2CD2, HAND2, PLCB3, IL20RA, CYP11B2, SQSTM1,
SEMA4A, SIL1, ZMIZ2, C2CD3, GPR162, AP5Z1, PLAG1, LGMN, GTF2IRD1, NAV2, SAFB2, ZBTB22, STK25, VGLL4, TRIM66, CNMD, CHD8, ADGRG2, DDX42, HLA-DMB, ZMIZ1, BCL11A, WASF3, CNNM4, RSAD2,
CDK20, OFD1, BAG6, WIPF2, CYP4F3, FOXO4, SLC24A3, FAM117A, SLC25A38, GPR31, BCL9, EFS, NCAM2, PLEK, EPB41L1, KIAA0319L, MFHAS1, NEO1, UCP2, LMAN2L, BEAN1, FAM174B, PBX1, MUC3B, MEFV,
LYPD1, KLHL25, WBP2, CBX7, PHYHIP, LRRC47, P4HTM, USP19, CHST1, CES3, NRIP3, SPTLC3, TEAD3, MAGEL2, PCDH8, TECPR2, ERMAP, KRCC1, SALL1, SAP130, ZNF816, TMEM214, FASTKD4, HCFC1, GORASP2,
ABCG4, SCD5, GTF3C2, ZNF74, PDE1B, GPATCH3, HLA-DOB, GATAD2A, TRIM45, MTCH1, OR7E24, ITM2C, LRRC32, LOC124907090, WWC3, PI4KB, ACADVL, RFXAP, WIPI1, GALNS, NUDCD3, ERCC5, BRINP2, PIAS3, WIPI2,
HOOK1, RPA4, ADGRD2, ARAP3, VPS33A, ABHD11, GABRA2, GLI2, PBXIP1, VPS9D1, B3GAT1, KCNJ9, RASA4B, PUM1, SCNN1B, UBE2Q1, ZMYM3, KRT33B, INPPL1, RAB20, TSPAN12, GRTP1, BSCL2, CCDC33, SMPDL3B,
EPHB3, CDK5RAP3, B3GALT4, CLEC4E, CILP, SPG11, RESF1, KIAA0513, POU4F2, BSDC1, CCDC86, WDR19, PHF1, CEL, SPG7, ZNF835, BCL6, ATP1B2, NOD1, SMIM29, RSF1, CACFD1, CCDC81, PICK1, BHLHE41,
PCSK2, SZT2, MAGI1, IP6K2, FAXDC2, SELENBP1, EHD3, HHIPL2, SHC2, HECTD4, PLA2G15, SLC5A6, ADAMTSL2, PARM1, VWA5A, ANKMY1, TSHR, PINLYP, DPM3, OS9, TJP3, MAGEF1, SLC7A8, ABCB9, AP1G2,
IP6K1, PHF21A, DNAJB2, COPG1, DOCK3, TFE3, TSC1, MS4A1, MLPH, HSPA1B, ZFP36, PRR15L, PLPP2, DDX23, PMM1, NPHP4, ATF7, RGSL1, GJA4, SALL2, ZMYND8, CMTR1, GABARAP, SLITRK3, EPB42,
ALOX5, WRNIP1, PRKACG, GNAL, SF3B4, CLDN4, AMPD2, CETN1, GFI1B, TPO, ZMYM2, UBR4, MYLIP, FPR2, ARF3, SLC1A6, TTC17, EPOR, SIGLEC6, TEX2, NISCH, ZC3H4, PLEKHG3, PPP1R9A, PRICKLE3,
SETD1B, ATP1A4, EHMT2, CIDEA, HSD17B14, ADA2, GPRIN2, TAC4, UBA1, HSD17B3, ETV6, KIF3C, RNF40, HELZ, ORAI3, DNAH7, MTRF1, HERC2, PCP4, ATL2, SLC9A1, CHI3L1, TREML2, PIWIL1, AIM2,
ADAM30, GON4L, PLAAT1, ADCYAP1R1, TLE6, SLC30A3, TAL1, ZNF638, SGSM2, DIAPH3, CARD14, NMBR, QARS1, PPME1, GOLGA8F, CLDN3, PADI2, AP1M2, RHD, DENND2B, SYK, PLEKHO2, GLI3, PCCA, TTC9,
IL1RAPL1, SRRM2, AVIL, KIAA0930, CLCN7, CNPY4, PLCH1, ITGB3, NAMPT, SNTG1, LPA, OVOL2, ADGRL1, UNC5C, RORC, H2BC14, HCN2, TMEM131, SASH1, CHST10, PKNOX2, SYNPO2, GSAP, CD226, ZBTB16,
PPFIBP2, ERCC3, ST8SIA1, TCEANC2, CXCR2, ZNF580, TNFRSF1A, VPS45, STRA6, BMP7, SLC6A7, TSTD1, KCTD2, GTF2I, ASMTL, SUPT6H, MAPK7, SERPINB4, VPS11, SNTA1, PHKA2, TRIL, FBLN2, CLBA1, REC8,
SCPEP1, IKBKB, CUEDC1, GCC2, MMP15, ZNF423, ZNF107, PRSS8, TMEM212, LAMP3, ACIN1, STON1-GTF2A1L, P4HA2, MAST3, TBL1Y, GSTA3, LOC124907012, EFNA4, TMEM120B, ITGA2B, TG, HCAR3, TALDO1, CEP131, RETREG2,
KDM4C, SOX30, LCP2, NFKBIL1, ADGRB1, L3MBTL1, NBPF10, SLC6A1, BCORL1, ABTB2, NGFR, ZNF260, PACSIN3, HECTD3, ARL8B, ATP2C2, RBM10, EPPIN, GSTCD, TACC2, INPP5J, ULK1, MEA1, CCDC144A, ZNF76,
TESC, SRSF4, RAB36, FAM168B, TMEM8B, ATP12A, SLC35E2B, GRM3, KCND2, RETN, TMOD2, ZCCHC24, FOXE1, CYRIA, ATF3, IFNA7, ACAD10, HAUS2, RNF43, CHRNE, PCDHGB6, MTHFSD, FMOD, DPP6, PTDSS2,
BRINP1, DENND4B, PPFIA3, URGCP, EDN2, GNA14, ID4, HTR6, WNT4, FCGBP, HDLBP, APMAP, GTPBP10, AOAH, PRR14L, FOXJ1, GOLGA6B, ASTN1, RIC8A, KIAA1614, SSPN, RAP2A, VSX1, VPS16, GPR25,
VAT1, ATXN2L, EEF1AKMT4-ECE2, TSPYL2, FBXO46, YPEL1, MAOA, MYL4, NAGK, MINDY1, USP4, HTN3, ACVR2B, YOD1, GHR, GRM5, MS4A5, NELFA, SPATA6L, MANBA, PPP1R10, TMEM164, ZNF528, SP3, RHAG,
MDM2, GYPB, RHOBTB2, PFKFB4, CLCN6, RARG, ARID5A, NPAS3, IFNA16, EPHX3, CHST4, CCDC82, HSPA2, XYLT2, MCF2L2, BCL2L2, KAT6B, RGPD1, NPRL2, ARID5B, ADAMTS9, TBC1D22A, RHCE, PDGFRL, HINFP,
NAXD, CERS4, PLA2G6, CFB, DGKG, PTGFR, POM121, FAM110D, INTS5, ZBP1, FKBP6, TMEM248, CLCN1, IGF2R, DRC4, STBD1, TJAP1, SNX15, CTAGE1, ARHGEF9, HOXA2, SLC39A2, COLEC10, MNT, CTDSP1,
EML3, TBL2, NCF1, COL14A1, NOX4, ZSWIM8, CYP1A2, ROM1, LPIN2, LMO2, CISH, RASAL1, TUT7, GYPE, TAS2R8, OR7C1, PHC1, VSTM4, PPFIA4, ASAP3, NCOA2, CSRNP2, GAN, FLRT1, ETV7,
PTPRD, EIF4ENIF1, EPN3, UPK3A, SLC39A1, ADAMTS3, TNS2, MDH2, SETBP1, SCIN, VPREB3, AGBL5, HDAC6, TMCC2, RGS17, LY6G6F-LY6G6D, RUFY1, GOLGB1, OR1E2, EFNA1, ZNF205, PSMC5, CASQ2, HGSNAT, CACNA1D,
TRPM2, CALCA, KDM4B, MIER2, RGL2, NCR3, RTL8A, CPLANE2, ENTPD2, GDF10, IL19, RPRM, ZNF93, ARMC9, PDXDC1, KDM3A, CPNE6, SMARCC2, CDPF1, SCARF1, TBX4, SPEG, KCNMB4, ZPBP, F2RL2,
AHSP, GP2, NCSTN, ALOX15, TSC2, PSMD4, MMP25, SPTB, SLC12A8, AKR1A1, PIBF1, EPB41L5, SARM1, UPK1A, NAP1L3, IRAG2, BAZ1B, MGAT4C, DEPDC5, PGAP3, RHBDF1, GPNMB, ATP10B, MEGF8, TMOD1,
METTL25B, IFNW1, ACADSB, ARID3A, MPP2, RGS6, KCNB1, PLIN2, RAB31, KLHL26, ARAP1, LCN2, HERC3, HILPDA, KCTD17, PUDP, ADD3, HRH4, PLXNB2, PDGFRB, SLC35A2, NOTCH2NLB, SIX6, ZNF446, ZNF208,
PRH1-TAS2R14, HEMK1, CACNA2D2, SEC24C, ARHGEF11, CPSF4, NINJ2, RREB1, UPK3B, ZBTB40, QPCT, PGLYRP4, RABGEF1, EIF4H, LOC124907782, SLC2A3, RNF128, CYBB, TMEM161A, FICD, SIN3B, LZTS3, DIP2A, ANKZF1, SOX3,
REEP2, TCF25, DNALI1, SYNDIG1, GABRA4, TRIM56, PTPN7, PLGLB2, SLCO4C1, VCY1B, SHOX2, KCNJ4, EZH1, SV2A, MYOM1, RANBP10, TRPV5, CDK8, SECISBP2, ARHGAP1, LOC114841035, CHMP1A, PAOX, SLC6A16, SHCBP1L,
BMP2K, ZKSCAN8, SLC2A14, SLITRK2, WFDC2, BCL2L13, SOX10, ANKRA2, HIF3A, FCGR2B, JAKMIP2, GRAMD1C, PROSER1, KCNK7, XPO6, TCHH, CHIA, SCAI, PCDH1, ATG2A, ALPK1, MMP27, IKZF2, RAB13, TAS2R13,
KCNA1, MFAP3L, CHST8, EXTL1, HAL, CLEC1B, MMP8, AP3D1, PCDH12, TNPO3, CTXND1, TAPBP, USP22, TFAP4, MFGE8, ABHD6, PTPRS, FAM110B, ADGRL3, TAC3, NCAM1, PCDHGC3, SRCAP, PIK3R2, NTN3,
SORCS3, CUTA, BCO1, BTN1A1, PLXDC2, NFE2, GPKOW, CDK11A, EIF2AK3, ABCB6, PRUNE2, NTRK3, MKNK2, DPF2, DNAAF1, ADAM21, NUP58, NBEA, DVL2, USP53, CCHCR1, HTR2A, GJC2, CPLX2, RNMT,
GABRB3, NLRP4, NUMA1, SMG6, RCC1L, ANKS1B, ZNF274, H2AC7, IL36A, ROPN1B, TMEM101, CACNA1H, TRADD, POFUT2, COL4A4, MAPK8IP1, PROZ, MNDA, ZNF611, PDCD1, SDK2, PLEKHA4, CDH20, SLC5A3, ZNG1A,
DMPK, CYP21A2, LARP6, CCL4, SLC28A1, ACSL6, HID1, DRAP1, RAB27B, DHRS1, DHX16, NT5M, ADAM23, OLAH, CYFIP2, NID1, ZNF646, HDAC5, ISLR, SLC2A1, HECW1, SMOX, KCNJ16, MYH14, ANKRD11,
FGL1, HTR3A, DTNB, PRKAB1, GOLGA8N, DHDDS, MRPL57, POU2F1, CFAP45, P4HA1, POU2F3, B3GALT5, KCND1, PHF8, NLRX1, EXOC3, LY96, SYN3, USP11, PIGV, CHI3L2, MAFB, SRGAP2, TAPT1, KIF17,
XKR8, NOTCH3, TSHB, IL25, FAM131B, RTN3, CELF3, MAU2, GRAMD4, KIAA0319, SPANXB1, ZNF506, PIP5K1C, TRIM49D2, RXRG, PEX5L, MROH9, MED9, IFT27, ATG4B, ZCWPW1, SAMSN1, OBP2A, SCN11A, AIPL1,
GOLPH3L, CRYBG2, MPIG6B, MMP26, TBX19, GIGYF2, ST8SIA5, ZNF157, MRTFB, NRSN2, ADGB, WBP1L, CEP192, TPPP, TBC1D8, COL4A3, FAM13A, SLCO5A1, PIM2, NR0B1, MKS1, IQSEC2, GP6, CTSL, ANKRD37,
TBL1X, DNAI4, DCC, FUT5, RYR2, GNG3, TRIM62, ZNF592, KCNQ4, SEMA5A, SMG7, IL37, EML2, RAB6B, ATG101, DNASE1L3, NUDT13, GNAT1, CNKSR2, P2RY1, MAP3K8, ITGA7, PTPRF, TSGA10, ENTPD1,
SCUBE2, SLC7A10, MFAP4, NOX1, SPATA17, NPHS1, VTCN1, ATG16L1, PLA2R1, DUX4, SLC22A17, ALDH3A2, TEX264, SLC12A9, KIT, ATP7A, MTSS2, TESMIN, PDE5A, HRK, ZNF444, GPR85, RHBDD3, ARID1A, ETV5,
SLC34A2, TTLL4, CLCN4, MUC16, OR7A10, HSF4, DNAL4, MYH15, NR2E1, C4A, SMPD4, RBBP6, TMPRSS11E, H1-5, MYCT1, IPO9, PBX2, GYS2, PSKH1, TSPAN13, CREB3L2, SGPP2, PRRG2, WNT11, ATG13

Decreased expression (1000):
IGFBP7 ANXA3 MSMO1 HSPA8 RGS2 CTNNAL1 TSPAN4 OAT SLC35F2 MT2A SLC25A46 MRPL19 DDX10 CDC123 MICA HEATR1 ADH5 MAPK13 FXN FGFBP1 DCK NDUFS7 WDR12 ABCE1 FHL2
MELK RAB4A COMMD10 UCK2 TRIP13 MST1R PCNA HSP90AA1 HACD3 NCLN CYP20A1 CCT4 LYRM2 NOC3L RUVBL1 BCAR3 DCTPP1 FSTL3 PARP1 ATP5F1C PRELID3B PSMG1 RPS5 PSMD10 ELP3
GFUS SLC25A32 MCC ADPRM NAE1 FER UBE2N AATF MRPS27 EXOSC9 ACOT9 MAPKAPK2 FASTKD3 MAK16 PLEK2 TM9SF3 CEP170 SMYD2 RAP1GDS1 EIF3J CNOT7 CLIC4 IARS1 BZW1 RMDN1
LIN7C PDSS1 CSNK1G3 ANXA2 UEVLD HACD2 TIMM23 TBCE PEX2 ENPP2 SELENOT KRT14 RNFT1-DT UBXN8 VBP1 HSPD1 EMC8 YAF2 S100A10 UBA3 ARPP19 PRC1 MAD2L1 TARS1 SEC23A
PRMT1 ZPR1 MRPL42 IPO7 CEBPG HIGD1A ANXA7 HMGCR PSMC4 CCT5 TFB2M KPTN F2RL1 SRMS MARCHF5 CDK7 CDK1 MOCS2 HDAC2 AGMAT FBL SRRD ITGA6 CPPED1 MED17
SSBP1 NOP16 SNRPE BOP1 ANAPC10 AKT1 ADAM15 HSPE1 SARS2 SLC31A2 PBK TMEM267 CEP55 TTC1 FERMT1 SERPINE2 UBA5 LEPROTL1 NUP93 CDC45 JPT1 ZDHHC6 ACTR6 EIF2S1 PNO1
ASB13 ECD CMC2 DKK1 CNBP TNFRSF12A NDUFAF4 IL18 SOCS5 MRS2 EXOSC5 PRMT5 CHUK NME1 WDR47 MRPL12 MCM6 RPRD1A MNX1 IDI1 TMSB4X COQ3 RPP30 TXNDC9 PHACTR2
MEX3C DNAJA2 EXO1 MTRR LDLR ELOVL6 MCTS1 BTBD1 TMEM185B AVEN NPM1 USP21 GRB10 FAM216A UBE2G2 CSE1L IBSP TMOD3 UBE2NL UTP11 GOLT1B ATIC MXRA7 ENTR1 ADSS2
AIMP1 SLC7A6 GDI2 MIS18A GYG1 HMOX2 WDR18 FLNA CLTB TASOR2 LGR4 RALA UBE2E1 ADRB2 NUP160 NDUFS4 PSMD8 SNRPD2 SRSF3 YME1L1 MRPL3 FPGS SLC25A2 PRKAA1 IPO4
EIF2B3 INSIG1 COL17A1 SGPP1 CBFB SLC25A3 KLF7 SPHK1 GPHN AIMP2 PSMD5 CCNA2 RPL39L SLC30A9 WTAP SSR3 WDR41 TMED7 ANXA5 MRPL15 XRCC5 TAGLN2 TMPO PCDHB11 NUP155
CALM2 NDUFS5 SKP1 ZBTB35 SLC35A1 PPIP5K2 PRPF4 PSME3 CLPB UQCRFS1 TCOF1 GTF3C4 RDH11 LSG1 TIGAR SNRPC PPARG HADH PRPF18 GAMT MCM10 UCHL5 ALG9 CFAP20 PPP3CA
ADGRE1 TIMM13 SLC2A4RG RPL35 GATA4 NSA2 TAF1D PRMT3 TXNRD3 TOMM20 MVP SNRNP27 GMFB ZNF165 NIP7 YIPF5 NARS2 CAV2 MYZAP THBS1 OXCT1 CYCS LSM3 CNIH1 C1QBP
PFDN1 YARS2 UTP18 PMPCA ZWILCH SLIRP FERMT2 SOWAHC DLAT GEMIN2 POLR2K MRPL11 MAPK9 CHD1 ASCC1 RFK ZMYND11 EIF4E TAB2 PTS PRNP ELP4 DONSON PAXIP1 METTL8
ENOPH1 ASDURF CENPN PLGRKT TNIP1 PDF COQ2 PUS7 RABEPK PRDX1 TAF12 TGFBR2 EEF1E1 ZNF410 DSTN WDR43 DEK RBBP8 MTREX CGGBP1 SHOC2 PTGES3 UCKL1 MICB PCMT1
NUBPL SLC25A1 RXYLT1 SET NCAPD3 NFIL3 NETO2 UBE2C DNAJC24 ABHD10 ACOT7 SNX24 TCP1 NPDC1 KCTD3 SRP72 ATP5F1B TRMT11 GINS2 TIMM10B PAQR3 INTS13 COPS4 PCLAF PDZK1
EAPP DDX46 RPP40 AKTIP CD58 TLE5 SLC37A4 MTPAP FOXD1 ALDH1A3 DIMT1 FAAP100 TSPAN3 FKBP3 PDCD6IP GPN3 NPR2 CISD1 UBA2 MTX2 LAMC2 PDS5A ARHGAP12 GCFC2 ACOT2
MRPS16 FBXL5 TRAPPC4 AVPI1 UQCRC2 TUBA1C NUS1 LAPTM4B TSNAX SEPTIN11 MISP GRID1 SCD TARBP1 PRSS21 CCDC59 SOAT1 TRDMT1 GGNBP2 CD59 VEGFC PARVB PYDC1 ZWINT LYPLA1
CDCA3 LOC128125822 RPP38 VPS26A PAQR4 TOR1AIP1 SYNCRIP SGCB BTG3 TUBGCP4 FOXC1 DSE EOGT APRT PAK1IP1 OXSM ATP5F1A CYP51A1 S100A2 ANPEP KCTD9 MTMR2 POLE2 HARS1 GNA11
LAIR2 NCAPG2 OGFOD1 TMEM33 PIGH NCBP2 KANSL1 RAP1B NFKB1 VAMP3 TXN2 ABT1 CDA POLR2I MRPS33 GART RPL18 SNRPF HPRT1 REV3L RAN CHMP2B ZDHHC24 BTNL8 MED7
XPOT PLIN3 AK6 CALM1 GOLT1A MAGT1 H2AZ1 FDFT1 RIOX2 ACY1 EXOSC2 PSMA5 TMEM14A CNRIP1 RWDD2B RHOA AGPAT5 CORO1C APPL2 PLEC ADI1 PPP3CB RRS1 IFI27 BLMH
GNAQ UAP1 CCSER2 ATP5PO PPP2R3C GET3 CHORDC1 CCDC68 CIAPIN1 PDCD10 MTARC2 ABHD3 NUP54 IBTK CCT7 ACTR1A LGALSL ABI1 ZNF207 ADGRE5 MEMO1 RPS6KA3 POLA2 DNAAF2 FAM114A2
NUDT21 RDX GPSM2 IL1R2 RPS7 CARD10 CALML4 AK8 SHQ1 RPL8 TAF9B THAP1 HERPUD1 SPDL1 MPV17L-BMERB1 CAV1 THOP1 MRPL39 CDKN3 CDC20 DCTN6 EZH2 HSD17B7 ZFYVE21 ATG5
SMN2 HNRNPAB STXBP3 MTG1 NDUFB3 KIFAP3 WWC2 CD24 PGC CRK ADGRE2 HAPSTR1 PLK1 TTK ACTR10 PVR MPC1 TRAPPC8 DRAM1 NT5DC2 NOP10 HNRNPA3 ARMCX5 MRPS34 THAP12
NGRN THUMPD2 NUP205 GRSF1 UTP20 CDHR5 PRSS2 COMMD3 VPS35 RPL18A IFIT5 PPP2CA RNF126 DHTKD1 CDK2 RIPPLY2-CYB5R4 GNAI1 CCNC ARID4B ARMC6 CAPZA2 PSMA4 SPOP MCM9 GIN1
NDC1 PHB1 DTL BCAP29 SRBD1 ERBIN IDH3A SAR1B SLC39A4 GGPS1 WDR74 KIF20A TTPAL PRSS3 GLIPR1 CAAP1 SCML1 MTCL1 PSMA3 SEH1L COMMD3-BMI1 BANF1 ANKRD28 RBM7 EHBP1
PCIF1 ALDH18A1 HSD17B11 NABP2 KLF2 PFAS TSPAN1 NOL11 CDC73 MDH1 MRPS7 CTSE LINC02762 RPS6KA4 DCLRE1C SEPHS1 SRSF6 IGFBP6 DHRS7 CAPRIN1 ORC3 RAP2C ZBTB11 POLR3K ECT2
PIK3C2A LRPPRC ZNF587B EXD2 PPID NPM3 CRYBG1 MIDEAS COG7 PCMTD2 PPP3CC RBMX ZFYVE16 BAZ1A DPM1 CRIPT TMEM168 PLSCR3 ST20-MTHFS GPS1 YWHAB PSMA1 SMYD5 PPP6C TMEM38B
FAU S100A9 AFG2B NR1D2 FBXL6 SUB1 TMCO1 VOPP1 UBE2B CACYBP LANCL1 RBFA PTER GEMIN6 MIS12 RPA3 PALS1 NDUFB6 STMN1 SBNO1 LBR TSPO SRPRB PDLIM2 NME2
MSH2 NME4 DDX52 PAF1 BPNT2 ASNS CHRNA5 MKRN2 ZMPSTE24 ERLIN1 EEF1B2 IARS2 KIF14 SP8 COX16 CASZ1 ITGAE SIGMAR1 LANCL2 PDCD5 MBIP EIF2S3 NMD3 OGFRL1 ADO
PWP1 NUSAP1 LAGE3 ARL6IP1 CYREN STXBP2 GLOD4 BNIP2 CDC25B PDHB CTPS1 NUP37 RFC4 SLC25A5 KIN GRPEL1 MINDY3 LIME1 SDAD1 CHMP6 SLC6A15 MAPKAP1 FJX1 TACC3 NUDT2
MRPS35 CD320 MAT2B IMPA1 SLC39A14 ZNF146 SIAH1 SPPL2A THG1L PPP1R14B NDUFS1 SLC25A24 CCDC91 DNAJB6 HOMER3 CLCC1 CPNE3 TAF9 LRRC40 EIF3K PHB2 NLE1 PAGR1 ATP5PF G3BP2
VRK1 SEC61A2 HTD2 ANGPT1 GSPT1 LNPEP TEFM DDX18 MTMR12 H1-10 CSTF1 CUEDC2 GHITM FAM171A1 QDPR FASN LOC124905557 DUSP14 DYNC1LI1 HEMK2 PRDX4 YARS1 HSPA14 KRT6A VAMP4
ENG POLR2G HACD1 EIF4G1 ANKRD40 TRH LDHA BFAR RBM3 SUCLA2 ARL6IP5 C1QB RRM2 CSTF3 RPS21 MCAT RABGGTB NLRP2B TMEM50B APOO SPTBN1 FIBP SULT1B1 CRYZ PLK2
PRPF39 HOXA10 ASPM MDN1 RAD23B FKBP14 SERBP1 RPS29 SMPDL3A USH1C RTN4 RPS27A LIMA1 LGALS1 CHODL PPP2R5E BRMS1L DDA1 MAP3K3 FERRY3 MCOLN1 USP13 GNAI2 MRTO4 RPL29
OSGEPL1 SETD3 SS18 MRPL18 TP53RK MTHFD2 PLEKHA1 BTBD3 BSG ZNF281 HSBP1 MAP7 FCF1 HSPA4L S100A3 NEK7 GTF2E2 MRPS15 SH3TC1 ARHGAP4 CCNG1 LSM7 EIF2S2 OSMR NDP
LOC112694756 CRLF3 COLGALT1 SOCS6 CALD1 RAI1 CBX1 HAX1 GADD45GIP1 SARS1 REXO2 POLR2D CIAO2B MED21 SFXN3 ZNF24 SORBS3 SPA17 TIA1 CARMIL1 ST6GALNAC4 PAICS RHOC PDE3B KMT5A
BIRC5 TMX1 NPY STX10 CDC42 CAPNS1 NAA80 PRRG1 ERCC1 CBX3 ARMC1 TSLIG3A KBTBD4 HNRNPK PDLIM1 AOX1 PGM1 VPS26C MAP2K2 ETHE1 G3BP1 AHCTF1 IDE CREB1 SEPTIN10
RPL36 GNG12 POLR1E HEATR3 SLC27A2 ZFP30 TPX2 PPP1R2 WSB2 ITGB1BP1 PTPRG PKN2 SACS PANX1 ADIRF MCMBP RCHY1 OAZ1 C1QA PHYH GDE1 SLC16A1 DECR2 GLRX2 MYO5A
DCXR GUF1 DLGAP5 HSD11B1 TMSB10 PUM3 SMURF2 NOP14 ASF1B TOP2A SETD6 GNAI3 MRPL30 CRTAP ARSJ AGPS ERH COMMD8 RRP15 ENO1 TBCCD1 EMP3 ACTA2 TMCC1 SLC25A10
RIOK2 SERINC1 HIRIP3 RNASEH2A UBE2D3 NOLC1 HDDC2 REPS2 CDR2 ACSL1 DPYSL2 MECR TIMM17A RSL24D1 CDCA4 SELE SCHIP1 CHIC2 RPL6 TM4SF4 RBM22 ERAP2 FXYD5 TBL1XR1 SOAT2
